Organism: Homo sapiens
Source: Enrichr library LINCS L1000 Chem Pert
Set type: genes differentially expressed after treatment with a drug or compound
Resource: https://clue.io/

Up-regulated or higher (75):
- AASS (aminoadipate-semialdehyde synthase)
- ABCA1 (ATP binding cassette subfamily A member 1)
- ADCYAP1 (adenylate cyclase activating polypeptide 1)
- ADH5 (alcohol dehydrogenase 5 (class III), chi polypeptide)
- AKIRIN2-AS1
- AKR1A1 (aldo-keto reductase family 1 member A1)
- AMDHD2 (amidohydrolase domain containing 2)
- APEH (acylaminoacyl-peptide hydrolase)
- ATP5F1D (ATP synthase F1 subunit delta)
- BNC2 (basonuclin zinc finger protein 2)
- BTBD7 (BTB domain containing 7)
- C1orf56 (chromosome 1 open reading frame 56)
- CAPRIN1 (cell cycle associated protein 1)
- CASKIN2 (CASK interacting protein 2)
- CD40 (CD40 molecule)
- CFH (complement factor H)
- CLEC16A (C-type lectin domain containing 16A)
- CTSL (cathepsin L)
- CYP2E1 (cytochrome P450 family 2 subfamily E member 1)
- CYP2J2 (cytochrome P450 family 2 subfamily J member 2)
- DDB1 (damage specific DNA binding protein 1)
- FOXM1 (forkhead box M1)
- GCLC (glutamate-cysteine ligase catalytic subunit)
- H4C11 (H4 clustered histone 11)
- HDGFL3 (HDGF like 3)
- ID3 (inhibitor of DNA binding 3)
- IFT122 (intraflagellar transport 122)
- IFT20 (intraflagellar transport 20)
- ITGA5 (integrin subunit alpha 5)
- ITGA6 (integrin subunit alpha 6)
- KAT7 (lysine acetyltransferase 7)
- KATNA1 (katanin catalytic subunit A1)
- KAZN (kazrin, periplakin interacting protein)
- KDM4A (lysine demethylase 4A)
- KHDRBS3 (KH RNA binding domain containing, signal transduction associated 3)
- KIF17 (kinesin family member 17)
- KRT8P12 (keratin 8 pseudogene 12)
- L1CAM (L1 cell adhesion molecule)
- LOC100499177
- LOC440434
- LOC440792
- MAPRE3 (microtubule associated protein RP/EB family member 3)
- MAU2 (MAU2 sister chromatid cohesion factor)
- MBNL1 (muscleblind like splicing regulator 1)
- MVB12B (multivesicular body subunit 12B)
- NPAS2 (neuronal PAS domain protein 2)
- NPRL3 (NPR3 like, GATOR1 complex subunit)
- NR4A1 (nuclear receptor subfamily 4 group A member 1)
- NTRK2 (neurotrophic receptor tyrosine kinase 2)
- NUP42 (nucleoporin 42)
- NYX (nyctalopin)
- OTOF (otoferlin)
- PARM1 (prostate androgen-regulated mucin-like protein 1)
- PROS1 (protein S)
- PRPF18 (pre-mRNA processing factor 18)
- PRY (PTPN13 like Y-linked)
- PTK2B (protein tyrosine kinase 2 beta)
- RBMS1 (RNA binding motif single stranded interacting protein 1)
- RPAP1 (RNA polymerase II associated protein 1)
- SHTN1 (shootin 1)
- STK39 (serine/threonine kinase 39)
- TAFAZZIN (tafazzin, phospholipid-lysophospholipid transacylase)
- TAPBPL (TAP binding protein like)
- TGFBR1 (transforming growth factor beta receptor 1)
- TIMM8A (translocase of inner mitochondrial membrane 8A)
- TRIM23 (tripartite motif containing 23)
- USP14 (ubiquitin specific peptidase 14)
- VCAM1 (vascular cell adhesion molecule 1)
- XPNPEP1 (X-prolyl aminopeptidase 1)
- XRCC6 (X-ray repair cross complementing 6)
- ZNF783 (zinc finger protein 783)
- ZNHIT2 (zinc finger HIT-type containing 2)
- ZSCAN12 (zinc finger and SCAN domain containing 12)
- ZYX (zyxin)
- ZZEF1 (zinc finger ZZ-type and EF-hand domain containing 1)

Down-regulated or lower (119):
ABCA2 ABCG1 ABR ACAT2 ACOX1 ADM ADRB2 AFF1 AHCYL2 ANK3 APOE ARHGEF18 ASAH1 ATP2B2 BACE2 BBS10 BCLAF1 BLNK BLOC1S1 BSPRY BTF3 CA12 CA5BP1 CACNB1 CALCOCO1
CASP2 CBLB CCDC15 CCDC33 CCDC40 CD207 CD7 CDADC1 CDK19 CDS2 CENPM CEP135 CFLAR CIB2 CIRBP CISD1 CMPK1 COG7 CPNE3 CPSF1 CREB3L1 CREBBP CREBZF CSTF1 CXCR3
CYP2D6 DCP1A DCPS DENND3 DHRS2 DICER1 DLEC1 DR1 DUSP3 DYNLL1 ELP5 EPB41L1 ERBB3 ETF1 EXT2 FAM131B FBRS FOXD2 FOXN1 FSTL3 GAPDH GDNF GFI1B GHITM GORASP2
H3-3B H4C4 HADH HESX1 HFE HLTF IL1R1 KHDC4 LHCGR LSR MAPKAPK5 METRN MFSD1 MRPS16 MTCL1 NOTCH1 NRSN2 NRTN NSUN6 OPLAH PAK4 PEX11A PIN1 PLXND1 POLE2
PRB1 PTMA RAB4A RAI14 RSRP1 SATB1 SMARCA4 TAOK2 TFDP1 TICAM1 TMCO1 TMEM109 TMEM230 TSEN2 TSPAN6 WASHC4 ZNF329 ZNF586 ZWILCH

Set: CPC008 MCF7 24H-ncgc00188012-01-10.0
